GSE159937_2_v_0_tfcp2_mouse
Mus musculus (genes given as human orthologs), Harmonizome dataset RummaGEO Gene Perturbation Signatures

esc wt 2i wild type growth condition grown medium repeat embryonic stem cells vs esc ko 2i tfcp2l1 knockout growth condition grown medium repeat embryonic stem cells (RummaGEO, )

Study: GSE159937
Link: https://rummageo.com/term-search?q=GSE159937
Set type: gene perturbation
Association: gene-gene perturbation associations by differential expression of genes across RNA-seq samples from NCBI GEO
Measurement: gene expression by RNA-seq

Increased expression (888):
ABCB8, ABCC6, ABL2, ACER1, ACTN2, ADAM19, ADAMTS6, ADAMTSL1, ADCY5, ADCY6, ADGRB3, ADGRF5, ADGRG5, ADGRL3, AFAP1, AGER, AGO1, AK7, AKT1, ALOX5AP, ALPL, AMOT, AMOTL1, ANKHD1, ANKRD50,
ANKRD6, ANPEP, ANXA3, AOC3, AP1AR, AP1G2, AP2B1, AP3B2, AP3D1, ARHGAP18, ARHGAP21, ARHGAP29, ARHGDIB, ARHGEF1, ARHGEF2, ARID2, ARIH2, ARMCX1, ARMCX2, ARMCX3, ARMCX4, ARMCX6, ARNT, ARRB1, ASB13,
ASCL1, ASH2L, ASXL3, ATG13, ATOH1, ATP10A, ATP11A, ATRX, ATXN10, ATXN7L3, B3GNT7, B4GALT1, BAK1, BASP1, BAZ1B, BCL11B, BCL7B, BDNF, BECN1, BEX3, BEX4, BICDL1, BMF, BMP4, BRINP1,
BRPF3, BRSK1, C12orf75, C1orf216, C1QTNF6, C1S, C2CD3, C4orf54, CA12, CA4, CACNA1B, CACNA2D1, CACNB3, CADM3, CALCA, CAMSAP3, CAND2, CASD1, CAST, CASTOR1, CAVIN4, CBLN4, CBX5, CCDC102A, CCDC120,
CCDC136, CCDC159, CCDC171, CCDC184, CCDC194, CCDC22, CCDC3, CCDC9, CCND2, CCNO, CCT5, CD109, CD24, CD274, CD276, CD5L, CD83, CDCP1, CDK15, CDK17, CDK19, CDS1, CDX2, CDYL, CECR2,
CELF2, CELF4, CELF6, CELSR3, CENPK, CEP112, CEP250, CEP290, CERS4, CGNL1, CHD3, CHD4, CHD8, CHEK2, CHPF, CHRDL1, CHST1, CIC, CIDEA, CIMAP2, CKAP5, CLCN4, CLDN6, CLK1, CLK2,
CLN3, CLSTN3, CLTA, CMTM1, CNKSR1, CNN1, CNOT8, CNPPD1, CNPY1, CNTF, COL10A1, COL6A3, COL6A5, COL7A1, COMP, COPS3, CORO1C, CPEB1, CPNE9, CRABP2, CRMP1, CRYBG3, CSPP1, CSRNP3, CSRP2,
CTDSP2, CTF1, CTNNAL1, CTPS2, CTR9, CWC27, CXCL12, CXXC1, CYP17A1, CYP26B1, CYRIA, CYTH2, CYYR1, DACH2, DBN1, DCAF15, DCP1B, DCUN1D4, DDB1, DDX20, DDX25, DDX39B, DDX55, DDX6, DESI2,
DIAPH1, DIO2, DKK4, DLL1, DLL3, DMC1, DMRT1, DNAH1, DNAH8, DNAH9, DNAJC11, DNAJC13, DOCK2, DOK2, DPF3, DPPA3, DPYSL5, DRAM2, DTD1, DTNA, DTX2, DTX4, DUSP10, DUSP3, DUSP4,
DYSF, DZIP1L, EBF1, EDA2R, EDC4, EEF2, EEIG2, EFNB1, EGR3, EHD3, EHHADH, EID1, EIF2D, EIF4EBP2, EIF4G3, EIF5, ELAVL3, EMC4, EMP3, ENOX1, ENPP2, ENPP3, ENTREP3, EPB41L3, EPN1,
EPOP, ERAP1, ESRP1, ESX1, ETS1, EVC2, EVL, EVX1, EXOC2, EXOC3L2, FAM107B, FAM111A, FAM120B, FAM169A, FAM53C, FAM91A1, FBXL19, FBXO21, FGFBP1, FGFR1, FGFR2, FHL2, FHOD1, FIGLA, FIGN,
FLNC, FLVCR2, FLYWCH1, FLYWCH2, FOXI3, FOXR2, FRK, FSCN1, FTHL17, FZD2, GABPB2, GABRE, GABRQ, GAD1, GADD45G, GAL3ST3, GALNT9, GAP43, GATA3, GATAD2B, GCM2, GDAP1L1, GDI2, GFI1B, GFOD1,
GGA2, GJA1, GJB2, GLI3, GLIPR2, GLIS2, GNAI2, GNAO1, GNE, GNPTG, GPATCH11, GPATCH4, GPATCH8, GPCPD1, GPX8, GRAMD2B, GRB7, GRM4, GRSF1, GTF3C6, GTPBP6, GTSF1L, GYG1, H1-1, H3C1,
HAS2, HDAC1, HDAC6, HDAC9, HDC, HDX, HECTD1, HELZ, HELZ2, HEYL, HGD, HIC2, HIF1AN, HIP1R, HIRA, HMG20B, HMGA1, HMGN1, HMGN2, HMGN5, HMGXB4, HMOX1, HNF1A, HORMAD2, HOXB1,
HOXB2, HPS3, HS6ST2, HSF2, HSPG2, HVCN1, ID1, IDO2, IFNGR2, IGFBP3, IGFBPL1, IGSF1, IGSF9, IKZF4, IL1RAPL2, INA, INHBC, INO80D, INO80E, INSM1, INTS7, INTS9, IPO13, IQGAP3, IRS1,
IRX3, ITGA1, ITGAM, ITIH5, ITSN2, JAG1, JMJD1C, KAT8, KCNB1, KCNJ15, KCNS2, KCTD10, KCTD15, KCTD3, KDM6B, KHDRBS1, KHSRP, KIAA0408, KITLG, KLC2, KLF7, KLHL13, KLHL21, KLHL7, KRT14,
KRTCAP2, L1TD1, LCK, LDLRAD3, LEF1, LEFTY2, LETMD1, LFNG, LGALS1, LGALS9, LGR4, LHFPL4, LHPP, LIMA1, LIN28A, LIN28B, LMTK2, LMX1B, LPAR3, LPAR4, LPIN3, LRATD1, LRP2, LRPAP1, LRRC27,
LRRC3, LRRC32, LRRK2, LRRN1, LZTS2, MADD, MAEL, MAGEB16, MAGEL2, MAML2, MAOB, MAP2, MAP3K13, MAP3K7, MAP4K4, MAP7D3, MAPK3, MAPKAPK5, MARCHF1, MARK3, MAST2, MAST4, MATCAP1, MAU2, MBOAT1,
MBP, MBTPS1, MCM10, MCTP2, MDK, MED14, MEF2D, MEIOB, MEIOC, MEIOSIN, MEIS2, MEIS3, MEOX1, METTL8, MFAP3, MFAP5, MGST1, MKKS, MKNK2, MLF1, MMEL1, MMP14, MMP24, MMP25, MMP9,
MND1, MNMIP1, MOGAT2, MROH7, MRTFA, MSX2, MTA3, MTFP1, MTNR1B, MYB, MYL11, MYLK2, MYO1D, MYRF, NANOS3, NAV2, NBEA, NCKAP5L, NCMAP, NCOA7, NCOR2, NDEL1, NDN, NEDD9, NENF,
NES, NEURL1, NEUROG1, NF2, NFATC1, NHEJ1, NISCH, NMI, NOL9, NOSIP, NOTCH2, NR4A2, NR4A3, NREP, NRK, NRSN1, NT5E, NUP98, NXF1, OAS3, OBSL1, ODC1, OGA, OGDH, OLIG3,
ONECUT1, OSBPL11, OSBPL3, OTUD4, P3H2, PAFAH1B1, PAK1, PAN3, PARP12, PARP9, PAX6, PCBP4, PCDH10, PCDH8, PCDHA7, PCDHB2, PCDHGB4, PCLO, PCSK1, PDE4B, PDLIM3, PDLIM4, PDPN, PDS5B, PEX6,
PGAP1, PGF, PHAF1, PHC2, PHF12, PHF13, PHF3, PHLDB3, PIK3CB, PIK3R1, PITX2, PKHD1, PLA2G6, PLAC8, PLAC9, PLAGL1, PLAU, PLEKHA4, PLK3, POFUT3, POGK, PON2, POU2F2, POU3F2, POU6F1,
PPFIBP2, PPM1A, PPM1G, PPP1R14C, PPP4R4, PPP6R1, PRAG1, PRCP, PRDM16, PRELID3A, PRKAR2B, PRKG1, PROCR, PRODH, PROM1, PROX1, PRPF19, PRPF3, PRR12, PRR19, PRR5L, PRRC2A, PRRG3, PRUNE2, PSD4,
PSIP1, PSKH1, PSME1, PTBP1, PTCHD4, PTGIS, PTGS1, PTP4A1, PTPN2, PTPN21, PTPN23, PTPRN, PTPRZ1, PUF60, PWWP3B, PYCR2, RAB32, RADIL, RALGAPA1, RALGDS, RALY, RASGRP1, RASSF5, RBBP7, RBM10,
RBM43, RBMS2, RBP1, RBPMS, RECK, RGMA, RGS16, RGS2, RHOF, RHOQ, RICTOR, RIPPLY1, RLIM, RNF135, RNF145, RNF169, RNF227, RNF43, RNGTT, ROCK2, RRAGB, RRAGC, RRAGD, RRBP1, RSU1,
RTEL1, SACK1B, SASH1, SATB2, SBF1, SBK1, SCAF1, SCAMP5, SCARA5, SCARB2, SCIN, SCN5A, SEC31A, SEL1L3, SELENOP, SELENOW, SEMA3E, SEPTIN8, SERPINH1, SETBP1, SETD7, SFMBT2, SGCB, SGMS1, SGO2,
SGTB, SH2D3C, SH3BGRL, SH3BP5L, SH3PXD2A, SIK3, SIPA1L1, SIRAL2, SIRT4, SKI, SLC25A27, SLC25A40, SLC25A5, SLC36A4, SLC37A1, SLC38A2, SLC39A3, SLC40A1, SLC7A7, SLC7A9, SLC8A2, SLC9A9, SLF2, SLITRK4, SLTM,
SMARCD1, SNAI1, SNN, SNRPN, SNW1, SOAT1, SORBS1, SORCS2, SOST, SOX11, SOX12, SOX15, SOX21, SOX4, SP3, SPACA6, SPAG6, SPEG, SPIRE1, SPNS1, SPRED2, SPRY2, SPTA1, SPTAN1, SPTY2D1,
SPZ1, SRGAP3, SRL, SRSF12, SSRP1, ST6GAL1, STARD13, STAT4, STK11IP, STK17B, STK38, STMN1, STRA6, STRN4, STX3, STX4, STYXL2, SULF1, SULT2B1, SUPT5H, SUPT6H, SWAP70, SYDE2, SYNE1, SYNPO2,
SYT4, SYT5, SYTL4, TAF1B, TAOK3, TARDBP, TARS2, TBC1D10B, TBC1D17, TBC1D24, TBC1D9, TBXT, TCAF2, TCEA3, TCF25, TCF7L2, TEAD1, TEC, TEDC1, TEFM, TEKT1, TESK1, TEX15, TFAP2C, TFAP4,
TFPI, TGFB3, THBS3, THSD4, TIMM21, TIMM8A, TJP1, TLCD3B, TMC3, TMEM106A, TMEM109, TMEM116, TMEM119, TMEM145, TMEM164, TMEM179, TMEM254, TMEM267, TMEM53, TMEM59L, TMEM86A, TMSB4X, TNRC6B, TOM1L1, TOP3B,
TPM1, TRIB2, TRIM21, TRIM26, TRIM71, TRIOBP, TRIP10, TRIP6, TRMT1L, TRPC5OS, TRPT1, TSC2, TSHZ1, TSPAN17, TSPAN7, TSR3, TTC28, TUBA1A, TUBGCP3, UBA1, UBAP2L, UBE2I, UBE2Q1, UBE4A, UBE4B,
UCP2, UHRF2, UNC5B, UNC5C, UNK, URGCP, USF1, USP10, USP22, USP25, USP29, USP51, USP53, UTRN, VANGL1, VCAN, VEZF1, VGLL3, VTI1A, WAPL, WDR4, WDR41, WDR86, WIPF1, WNK4,
WNT5B, WNT7B, WNT8A, WNT9A, XPO6, XPO7, YLPM1, YWHAH, ZBED3, ZBTB10, ZBTB14, ZBTB45, ZC3H4, ZCCHC18, ZCRB1, ZCWPW1, ZFC3H1, ZFHX4, ZFP1, ZFYVE1, ZIC1, ZIC3, ZMYM3, ZNF219, ZNF358,
ZNF385B, ZNF48, ZNF503, ZNF512B, ZNF532, ZNF541, ZNF598, ZNF618, ZNF646, ZNF655, ZNF827, ZP3, ZWINT

Decreased expression (1234):
COX6A1 NPM3 SMYD3 PDIA3 MED7 KANK3 ZNF782 TALDO1 FURIN DOCK4 PGR PPA1 FIG4 RNF138 PDCD4 TRAF4 GNA13 MRPS14 DIXDC1 PSMD3 SH3GLB2 SDF2L1 MEGF6 GLI2 YBX2
RERG MAP4K1 GARNL3 FAM8A1 KIAA2013 WFDC2 DRC11 ARHGAP19 UBASH3B MEN1 CCKBR COX15 RPL13 FBLIM1 TESC ATP6V1A KDM3A LRP8 FXYD4 DNAJB11 SEC61B WRNIP1 QSOX2 SPHK2 MARCKS
WIPI1 KLF5 NDUFAF1 NDUFB8 EHD1 MAP4K2 HADH TMEM117 RPL12 GPR143 PC APOM TTC9 PLEKHA6 FABP5 MRPL36 UBE2C EVA1A UBE2O IQGAP2 ANGPTL4 RNF4 PTDSS1 RBPJ TUBB2A
TRIM8 NDUFA5 P4HTM A4GALT PRSS8 SHISAL2A TCF7L1 UNC13B PPIB CPSF4L SERTAD2 SLC25A51 CSTB HIGD1A GDF15 KDM1A FLRT1 RNF11 CPNE3 NDUFA13 LTK KLRG2 DHX32 CADM1 BOD1
SLC45A4 TRIM25 MARCHF2 RPS25 LGMN COPS8 POLR2C COQ6 HAP1 MICALL2 KLHDC7A CKAP4 CKS2 MTHFD2 RPL23A TNFRSF10B TLX2 HPRT1 EMID1 BLVRB C6orf132 CDYL2 STK10 RFX5 GPD1L
THYN1 PLXNA2 CTNNA1 PDIA5 MCM6 BAHCC1 GIPC1 LRRC2 SEC61G CABLES2 SLC44A2 SRPK2 ENG FIGNL1 RCOR1 FKBP6 RPL31 CYP2S1 RPS21 GPAT2 COBL ACACB TXNRD1 COIL NDUFB6
ACE TPST2 GLG1 VPS35 SACS PCLAF GFM1 ALDOA RAP2A C6orf15 PDP2 ZBTB43 ZXDC CNN3 VWA3B SUSD1 TMEM108 P4HB LIM2 ESYT3 DNAJC15 ERLIN2 NQO1 PADI4 SP2
ACAD9 RCN1 KIF21A CLSTN1 TNIK ASL NAV1 ARL1 NKAIN1 PGP ETS2 RPS29 LOC107985101 TPD52L1 TM2D1 GCAT PCYOX1L TUBGCP4 PECAM1 PIK3CD DOCK5 C1orf115 DCLK3 EPAS1 TNRC18
USP9X LAPTM5 TACC1 CA13 AGTPBP1 ESYT1 SNTA1 POLD3 PNPLA2 FXYD2 RPL30 NOL4L YBX1 TADA2A UQCR10 ACSS1 TMEM243 MED13L GAK DDOST RPL37A TOMM7 FRYL STAT3 NPTX2
BRI3BP UBAC2 NEK6 TEAD2 TRIM6 APOC2 NR1I2 DSPP DENND2C FAM3B RNF115 FMC1 HSD17B7 WFS1 SLC39A10 FADS1 SEC61A2 CAMK1D NOC2L PDGFC ITGB4 FAM81A RAB15 GALNT16 SLC30A10
YIPF5 GALE EPHA4 ADH1C HRAS TSKS RPS24 LSM14B POLR3K CDK5RAP1 USP46 TMX1 SLC25A33 PGM1 ANXA11 TKT TFRC ADGRB1 GPT2 NPR1 DIABLO RPL36A SMARCC2 AGO2 CALHM5
PDK3 OOEP TMEM165 NUDT12 P3H1 TTC19 DSG3 HYCC1 TMA7 CYP20A1 CIAO2B LSM7 VEGFA SLC6A8 SSH1 DPY30 RPL11 MME TSPAN32 POGLUT3 TRIM54 TACC2 P2RX1 MCM4 AFF1
PLET1 PLXNB3 NOTCH3 HEBP1 PPCS SMAD7 MRAS KLHL11 TLCD3A C16orf54 DLEU7 METRN KIT TNFRSF8 KANK4 TRAK1 EPN2 DAPK1 CRTAC1 ERC2 FCGRT SCARF1 FYN TMEM205 ALG6
RASA3 AKR1E2 AMFR TCOF1 COX5B SAMD1 NDUFAF8 SHISA8 PAWR TSSC4 HMCN2 KLB HAUS4 SP100 NODAL MIP KIF14 CD3E PPP1R12A GSC REEP1 AFMID RPS16 MRPS2 POU2F3
PROS1 SEPTIN3 PPM1B FUT2 MAP3K9 DIP2C PLXNB2 CDH22 DNAJC3 CD38 MSLN ZNF277 RAD54L2 LYN PYGM TIMM17B COX5A XRCC5 GPC4 ARID3B ISYNA1 NYNRIN RHOBTB3 MRPL57 TLNRD1
MRPL43 PNKD LRP4 GLB1 TEX264 SNX17 MARCHF6 ATP8A1 RTRAF RNF17 ZNF217 SPC25 ATP5F1D TERF2 GPX1 TSPAN33 UHRF1 CARD9 EZR NUBP2 ARL15 RPS26 CD55 MICOS13 COX6C
RAB38 EPHX3 RNF144B ZNF592 TERF1 MOB4 CHTOP AGPAT2 LIN9 ALG9 TNFSF13 NSF TEP1 RPH3AL PANX1 PNCK NFATC2IP APH1B DSG2 C8orf58 GDE1 FADS2 PRR5 E2F5 WSCD2
MCM3 BLTP3A TMEM51 EFCC1 SIRPA PSMA3 CDCA8 MYO1C CFAP92 SDHC PGAP3 DACT2 TNNI3 SLC29A1 EHD4 ATP2A2 ACOT8 TMEM171 PIAS2 DNAAF2 NAE1 SEPTIN6 H2AX NSUN4 CD3D
GPS1 SOX17 CERS5 NF1 METTL26 RNF220 TUBE1 GRN FMNL1 PABPC1 RBBP4 ZNF143 MGMT CHADL TIFAB GABPA MACROH2A2 MLLT10 SLC16A6 MISP3 ARHGEF39 LACTB2 MPI NFATC3 GUSB
CPVL MEGF11 SPNS3 TNPO1 NEFM TRAIP PCNT AARS1 PKD2L1 CMTM7 TMEM35B UBXN1 CHUK NDUFA7 MYL6 CFAP298 PLEKHH1 WAS RALBP1 TMEM200B LRP5 MFGE8 SUMF1 APLP2 INPP5D
BRD1 SPIN4 POLR2K PIP4K2C OSBPL7 CDC37L1 TRIB1 IDH3B ARHGAP17 CMTM8 DAB2IP MGAT3 SANBR XKR5 TBCC CLPP IQGAP1 FGD6 CNGA4 LAGE3 NEFL HIVEP1 BCAT1 SMC4 KLHL2
MRPL34 PEX11B SLC38A4 NUP62CL VAMP4 TRPM7 FZR1 ADRA2B RPS23 UQCR11 GSTO1 KLHL22 PNPLA3 ANP32A LPGAT1 RPE DNAJB13 LMAN1 HARS1 ZAP70 MFN1 RPL23 UBE2Q2 GALNT1 TOLLIP
SDK2 TRPM1 PLD6 MDFIC DPP6 TIRAP HLA-DOA RPL10L PSMA1 NDUFB4 SLC7A8 GPR135 ZBTB2 TOP2B CACNA1A ZC3H7B HAUS2 SCGB1C1 COQ10B EGFL7 MYO18A SLC30A5 TSPAN13 UBQLN1 AFG3L2
TMEM185B NCOA6 GPR107 ATP5MF GINS2 NDUFA2 SIDT2 GAPDH ST14 SHISA2 NFXL1 MPC1 TLE3 HAPLN4 TWF1 MAPK9 ATRNL1 ARAP1 TMEM229B MCRIP2 ZBTB17 EPB41 RIC8A LRRCC1 PSMA7
CHKA ZFP42 PRKG2 TOMM6 C3orf80 ESR1 GJB3 RPL24 CITED2 HADHA SIVA1 CLMN EIF2B4 STRADA MCMDC2 FAU ACP6 RBM44 SPRY1 RHOV P2RX5 SORL1 NQO2 RPS19 SLC27A3
ACCS PANK1 DEPTOR EIF5A2 PIWIL1 B4GALT5 C11orf24 OCLN XIRP1 FLII DKKL1 TBX2 RASA4 CDS2 CAPN1 FOXO6 ATP5PB MESD NCEH1 ATP2B1 SLC25A4 SNRPD2 SLCO2A1 MIDEAS FUCA1
PRPF18 TMCO4 ST6GALNAC3 LRRC57 SLC36A3 HDAC7 RAB11A EFHD1 TTC12 SCARB1 HPSE PPP1R9B OSBPL9 VWF MRPL28 UQCRB SLC22A17 BMP8A FAM216A ZNF593 BEGAIN EEIG1 WDR5 P2RX7 PTGFRN
DPEP3 NAA50 IQSEC1 LRRC8B SLC25A34 NUDT2 DNAJC5G ABR PUSL1 SH3BP1 FRMD4A GAS7 JUP RYR2 RPL8 TFR2 UPF2 TMED7 BCL2L14 B3GNT5 SNIP1 LAT BRSK2 ERBB2 LAMP1
COG4 IKZF5 SELENOH ILDR1 COA6 TADA2B LIMD2 FRAT1 RASAL3 GTF3C1 HIVEP2 SPCS2 SLC16A14 RPS28 SLC25A1 PDGFA EPHB3 SUN2 RPL18A CENPM GLS PLCE1 HACD2 ARHGAP25 POLD2
RPL18 DMD TLE5 ANKRD35 SLC44A1 ADI1 TMEM38A TADA3 C17orf67 ARHGAP26 TMSB10 TAF7 MFSD6 AUH HSPE1 FXR1 PHF8 PTTG1 ORC2 NMRK1 DNLZ BICRAL KANK2 PIAS3 SLC39A4
DMTN SSBP4 CDKN2D ERAS HASPIN RBPMS2 ARHGAP39 MAVS BTG3 ZDHHC24 RPS27L ARL14EPL UVRAG RBBP8 PSMD2 QNG1 NRM ETFA MOB3C BCAM ABCA2 BRWD3 DMXL1 PRDX3 ATL2
ANKRD13A RESF1 HSP90AA1 RNASEK QRICH2 CLDN19 SETDB2 B4GALNT1 INPP5J NHP2 GNAQ BCL2L1 LY75 KLHL20 DDAH1 HMBS B3GNT3 APOH COX8A ICE1 MACROD1 RNF185 HTATIP2 SAPCD2 VASP
GSS FNDC9 NFE2L1 MTARC2 ATP6V1H VSTM5 CHPT1 TMEM160 LY6K PKNOX2 NDUFB7 REEP5 FZD9 PIP4K2A TAF10 CCP110 PLEKHB2 ADAM10 HIPK1 CPT1A ATP5MK GNPTAB DALRD3 UBE2A MAP7
OSBPL2 NPTX1 GNAL FFAR2 WWTR1 VDAC1 ATR VPREB1 PAG1 GPX2 PDE12 RAPGEF3 UGDH MYO1G C12orf60 L3HYPDH ELOVL7 CELSR1 ATP6V0B ME1 LRRC59 KCNJ12 DLAT HPDL RRS1
ODF4 CTH NAA40 EPB41L1 FCHO1 SLC18A1 CHRNB4 RABEPK ARPC1B POP5 MYH10 TINAGL1 MMP17 ANAPC16 APEX1 NECAB3 DDIT4 DCBLD1 CDX1 SPCS1 CTTN QPCT ST3GAL4 SMARCD3 MAPT
PTPMT1 CCNB1 RIC1 NXPH3 MPV17L2 POLR2F DNAH17 NDUFS5 UACA HTRA1 DGLUCY PLEKHG1 TRIM7 NUP210 PLPP1 NBEAL1 AIFM1 FAM120A DBI NCF2 TMEM44 SH3BGRL3 ALOX12 FOXJ3 ELFN1
FEM1B NANOG ZNF212 PLEKHF1 SLC39A11 OXR1 MAP2K6 PBX4 ARF6 IL13RA1 PPIP5K1 SLC1A5 ARL8A ZRSR2 SEC23A EBP MGRN1 FNBP1 PCSK6 CCT4 IMMT ERBIN PARVB PIGX LRGUK
POMT2 HOXC13 PIGT LY6D DIO3 RPL10A AMHR2 VSX1 CCS IDH3A CORO2B RMND5B TMEM82 COQ3 TMBIM1 ICAM1 VCPKMT NT5DC3 QKI INKA1 LLGL1 CBLB JAM2 GPR160 TMC7
APOBEC3H SRP14 CBX4 PHYHD1 PARL ENTPD6 CD84 GPX7 E2F2 PRC1 IVNS1ABP RPL14 FERMT3 NAPG CNDP2 LMBRD2 SNU13 MPV17L RPS13 RPL35 TFEB CHMP4C NIM1K FBXO39 ZNF800
C4orf46 DECR2 STOML2 SLC37A2 CARNMT1 ETV4 GGT1 COPS7B RALB POLG MATN1 TOGARAM1 EXT2 INTS10 PUS1 PRKAA2 KCNC4 MPZL2 XAF1 SNX18 SFRP1 STRIP2 IGSF21 NUDT17 AMT
ECH1 PDLIM5 NPTXR FFAR3 PARVG MYO19 DSTYK S100A1 GCNT4 MUL1 VDR MYO6 PRRC2B PGBD5 MBOAT7 WDR45B NKX6-3 NDUFA6 NDUFA1 CLIP2 TM2D2 CSTPP1 RMDN3 TECPR1 ARL5B
ICA1 ADAM15 CMKLR1 SULT6B1 IL34 NECAP2 PRKACA DNASE2 DGKE ULK3 ACVR1B DERL3 RNF34 UCHL3 GLRX5 NR2C2AP ACOT7 ATP5ME RPL41 CHMP2A ZSWIM3 PGC TMEM141 ZNF706 NDUFAB1
NID2 PRDM14 TEK SPC24 COX7C SMG8 TRIM59 RPL15 HOXC4 SPINT1 SLC25A16 FGFRL1 LURAP1 NUSAP1 SMIM22 GM2A JKAMP TNFRSF21 ISLR2 FAM3C ATP5F1C NUDCD1 PDPR SRGAP1 ARHGEF4
ATP6V1D ENTHD1 SEMA4D CEPT1 PPP1R14D TNNT2 OSBPL10 ZMAT4 MSI1 SPP1 ABHD6 LRRC75A SH2D4A MRPL35 ESRP2 NCAN PTGES NID1 CEP55 SLAIN1 CAMKK1 GTF2H5 VKORC1 TK1 AHSA1
ZMAT2 CBLN1 IMPA2 OSTF1 EXD2 MCAM ABLIM2 SPTLC2 TRAM1 TBX3 GLMP MYO1F PHF1 CENPW ABTB2 SUSD4 TEF CA8 HDAC2 RTKN ZNF395 SLC13A5 SYNGR2 KPNA3 RAB17
CA2 EYA1 CRELD2 ZNF326 ISM2 IRF2BPL AIG1 FGL1 NSMCE3 FAM161A NR0B1 COLGALT1 CITED4 PWP2 DDC DSC2 AP1S1 ADAM11 NDUFV2 SLC15A1 MAP6D1 LASP1 WASHC2C OCIAD2 RPA2
TMC6 ASAP2 ATP2B4 FKBP11 CDC42SE2 NFE2L2 OSTM1 PMPCA RPL3 BEND4 PLPP5 BAZ2B SLC7A6 ARHGAP44 HCRT SDHA BFAR FEZ1 AKIRIN1 SHE RPL27A NHERF1 SPI1 CAP2 UQCRC1
ENTREP1 ATMIN ITGA5 CFAP43 COX7A2L AMPD3 PDE1B TFCP2L1 ASS1 PPP1R1A IRAK1BP1 PDCD6IP ASAH1 CYP2U1 GRIK3 SMUG1 CHRNA4 PDXK PRKAG2 TMEM181 LRP12 SOHLH2 ZFAND1 PET100 NFKBIB
S100A13 FAT1 TMEM18 ATP9A MRPL39 NXPE3 LAMC1 MANSC1 RPL17 MTRR MAN2B1 MYORG ARHGEF10L ZBTB44 TUFT1 ATP6V1B1 CLCN2 ATP5MC3 PARK7 THEM6 TLE7 MAMSTR PKN1 SERTAD3 SLC2A8
ATP1B1 DLC1 CADM4 ZNF516 TOMM5 DRD4 FMN1 EPHB2 DCAF12
